# Ocular Elucidated Genetics Pigment GSE129479 1

Organism: Homo sapiens
Source: Enrichr library RNAseq Automatic GEO Signatures Human
Set type: genes differentially expressed between conditions of a GEO RNA-seq study

Up-regulated or higher (250):
SLC39A7, FZD3, SPG7, GNG7, APOLD1, PHTF1, ABCA2, SFRP5, STAT6, MOB3C, CEP68, ISLR, PDPN, CYP4V2, PDGFRA, SLC9A8, EHD3, RCC2, FUS, TRAK1, SRSF2, MARVELD1, SLC16A2, SORT1, PBXIP1,
IFT172, CUL9, RDH10, ARRB1, RRBP1, IGFBP5, LARGE2, RIMS3, BTC, ABCC6, SLC22A8, SZT2, RHOB, ASB13, CABIN1, SGCE, KBTBD12, SEC14L6, EFR3B, NAA40, PITPNA, GAS1, TPGS2, GRIA2, SLC39A12,
USH2A, VANGL2, COL4A5, RFX5, FUCA1, OTX2, RP11-644F5.10, OPHN1, CTSO, ITGA7, SLC46A1, MRAS, DEGS1, MST1R, PTK2B, CELSR2, OGT, PLEKHA7, TTC39A, ALDH18A1, KCNE3, DNAJA4, STARD8, TMEM184B, MAN1C1,
TMEM229B, SLC13A3, ARNT2, C1orf226, TXNIP, SLC25A20, ZMYND8, WWTR1, PHACTR1, GOLM1, MIOXP1, COLEC12, SLC44A1, IL17RC, ANKRD53, OPCML, SLC4A5, DDX5, NWD1, TRO, SOX5, TMEM165, ZNF608, RCCD1, CHD3,
ADAMTSL4, SLC2A10, EGF, IL17RE, CAT, NCALD, SLC35E4, DIPK1A, KATNIP, NOVA1, SMO, HNRNPM, PLXNB3, TMEM260, SELENBP1, MYRF, BCAS3, TMEM14A, SELENON, KDM4A, NPEPL1, TSPAN11, ACAD10, USP35, STRIP2,
KCNH5, ERGIC1, ZKSCAN7, SEC16B, TMEM198B, NPR2, NRBP2, CSPG5, TRMT2B, COL8A2, VASH1, HMGCS2, PALD1, SFPQ, SUFU, FBXO10, TECPR2, KDELR2, EMILIN3, KIAA0319L, KIAA1614, ITGA6, CARNS1, FBXO9, PCARE,
EWSR1, GGT7, PRRT3, C1QTNF6, EEIG1, NYNRIN, ANXA9, SLC22A23, HNRNPA2B1, LRIT3, GTPBP2, NEK9, PRTFDC1, TLNRD1, H2AZ2, LCTL, C1RL, CLDN19, MPZL1, MAP4K2, CHST12, CYP1B1, AKR1E2, COL8A1, RP11-287D1.3,
RASSF4, DCAF8, NYX, NFE2L3, TTN, TBL1X, TRPC4, CHST6, HLCS, SPTBN5, EXTL3, KIF6, KCNJ13, CNKSR1, ARHGEF25, STARD13, ADPGK, SULF1, RP11-568K15.1, ARHGEF37, GLUD2, OGA, EFHC2, TRAF1, NFE2,
NEIL1, IQSEC2, CNGB3, NSD2, SLC45A4, LOXL1, OR51E2, EBF4, PHKB, SLC22A6, SEMA4A, ARRDC4, GYPE, HFE, CES4A, SERPINF2, LRRN2, TMEM214, SLC16A14, B3GNT7, NUDT3, AADAT, DNMT3B, KLF9, ANGEL1,
CAMKK2, PCDH12, TARDBP, ELP1, EFHC1, ADCY6, CSNK1E, MMD, FZD5, MXD4, SLC2A12, ZHX3, NTRK1, FAM111A, PEX26, TRAV8-3, PCYT1B, NALCN, VSTM4, PON2, MINDY1, ABCC5, ITIH5, MITF, MANSC1

Down-regulated or lower (250):
SMAP1 EMD ORC3 YARS1 SLC9A2 EGR2 SYNJ2 STC2 PXDC1 LGALS3 GTF2IRD1 SLCO2A1 LOXL4 STARD4 EIF2S1 RAD18 SESN2 RPF2 SMS RAB3IL1 AC004381.6 PLA2G3 CH507-9B2.1 ZPR1 GRB14
GPN3 KCMF1 PIP5K1B BTG3 NAMPT GHITM ZNF57 UBXN8 IRS2 RRAD HSD11B2 PFKP EFNA3 BRD4 RRAGC HSPA6 HTR6 UTP4 SRF XYLT1 BCL2 GLIPR1L2 ACAT2 ARTN FASN
SBDSP1 ARRDC2 PPP1R1B CEBPG PHF24 DACT3 MLF1 HRK PPP1R3B TSPAN2 GADD45G RP11-314N13.10 LRIF1 TRMT6 CISH RP1-34B20.21 MT1G C16orf96 NDRG1 RNF19B ERO1A SDCBP2 SFR1 SCD PLA1A
OSER1 ALPL MTPAP BRAP HDAC5 AGXT EIF1AD TRMT10A MAFF PIM2 SLC25A33 PFKFB4 BAIAP2L1 KARS1 NT5C3A SNCB C1orf54 NR4A1 OLFM1 CNR1 LONRF1 NIFK SLCO4C1 KCNS3 NUDT15
IL20RB TCF19 LSMEM1 NXPH4 UIMC1 PLEKHB2 MID1IP1 SLC5A10 MXI1 SREBF1 NMRK2 RHCG KCNH1 LDHA LPIN1 CEP15 N4BP3 RPP40 CNIH3 SYNE3 SLCO4A1 GBP1 PLCB2 CLCN6 VDAC2
SETD3 LPL ABCC2 ODC1 GPI SHB LINGO1 SVIP CPLX3 PCYT2 TMEM116 TARS1 RAP1GAP FAM47E-STBD1 ABCB7 UNC5A ASCC1 NGFR EXOSC9 ZNF442 PLRG1 SET DEGS2 CYP51A1 DDIT3
HK2 PER1 INSIG1 PABPC4 SH2D5 RRP12 PPP1R15A ATP6V1H FADS1 SCNN1G PRKCB ALDOC SLC35G2 PHF1 DBF4 CUL3 TLK2 CCDC59 AP3S1 CA3 LDLR SQLE PSD2 OTUD3 CA2
FAF1 RIMS4 BNIP3 NDNF TIMP3 MSANTD3 PRPF4 TMEM163 HMGCR GOLGA7 PRTN3 MTHFD2 ITPKA CYP26A1 IDI1 TBX19 PROSER2 TUNAR PDP2 PPL ACSL3 UNC79 TCP11 NKRF AVPI1
C17orf58 EIF1 NUPR1 OLFML2A MGAM HMGCS1 PMP22 IL4I1 SLC20A1 ATG14 NR1D1 PTCHD1 LEP OTULINL CIART ARG2 TRIB3 GPAT3 PDE2A MSMO1 STAC WSB2 ANKRD33B PIK3AP1 KISS1R
SLC30A2 SLC16A6 KCNE2 DHRS13 RRAGD PDK3 PIM1 TEAD4 ZBTB2 ATG9B PLCD3 CATSPER3 NMD3 DDX19B YBX3 PHF7 PRPF18 ADGRG1 AARS1 AFAP1L1 KHDRBS1 GAL3ST1 CSNK2A2 UPP1 TMCO4

Study: GSE129479
